A549 DROXINOSTAT 10UM 24H
Homo sapiens, Enrichr library Sciplex Drug Perturbation Signatures 2025

Set type: genes differentially expressed after treatment with a drug or compound
Resource: https://jaspar.elixir.no/

Up-regulated or higher (499):
TUSC3, MBNL1, ATAD2, RAD51B, TNS4, FBXW11, UBR2, SRGAP2, PARD3, MTERF1, TUBA1C, MBD5, STK32B, TMEM92, ZFP36L1, NPLOC4, SCD, AREG, TRAM1, P4HB, CTDSPL2, FRMD5, CDYL, MCU, PRRC2C,
LARGE1, DTX2, ALG12, CEP350, FLNA, TMTC2, ASCC1, ATP1B1, CAMSAP2, HJURP, CDIN1, HDAC8, KIF18A, ZFHX3, ATXN1, SPTBN1, ERGIC2, AKR1C3, PPP3CA, ENSA, TIMD4, SMG6, RALY, PPP1R8, AKR1B10,
SLC7A5, BRCA1, OAZ1, VGLL4, NPAS2, MGAT5, HSPA5, GAB2, HNRNPU, KIF21A, EREG, PTK2, FNBP1, MBOAT7, PDIA6, ROBO1, LAMB1, NRCAM, ZFR, FAM222B, UTRN, PALLD, STIL, CADM1, IMMP2L,
UBR4, SDC1, MTDH, TMEM127, APLP2, CHST11, UBB, PRMT1, FN1, BTBD7, PIK3C2B, EGLN1, LARP4B, KPNB1, PDE4B, NOL8, TOP2A, SUMF1, DCTN4, TM9SF2, PUS7, RABEP1, DUSP5, LPIN1, OTUD7B,
SEMA3C, NIN, RPL31, RYK, LASP1, UBL4A, SERBP1, FAM120C, SMYD3, KDELR1, JTB, CENPE, FANCI, AKR1C2, KCTD1, MAML3, POC1B, IQSEC2, DST, MRPS27, OSBPL10, ELAVL1, RPL35, ANKRD12, NUDT5,
AFDN, PRKRIP1, CKAP4, PDE4D, RPL23, KRT18, AHNAK2, PDZD8, COL5A2, PKM, PPHLN1, MSH6, OSBPL9, PCDHB16, BASP1, EIF3A, EBF1, EIF5B, ABCB8, DOCK4, FLOT2, TANC1, FCHSD2, TUBD1, TAX1BP1,
TNRC18, EIF3I, ACTN4, LRP5, ASPH, DNA2, PDE8A, ABCC2, CPEB3, ACTG1, CEP128, POLR2L, LCLAT1, WDHD1, POLR1A, GPC1, GBE1, GNAS, ALDH1A1, MAP3K20, DYNC1H1, EML4, ZNF195, CEP63, ELP4,
BMP6, MYOF, RALGAPB, PHF20L1, PDLIM5, RNFT2, RPS19, SLC26A2, CYBA, LIMCH1, PARP1, SBNO1, AP4S1, THSD4, MAGT1, ERC2, EP400, NFAT5, MARCKS, UBE2E1, HS1BP3, PAPPA, CPEB2, COL4A4, PACSIN2,
KIAA0232, WASHC5, ACACA, EDN1, PPP2R5E, CNN2, HSP90AA1, EVL, TERF2, ADGRG6, RTN4, GPC6, HSP90B1, PPIG, PLD5, CCDC137, ABTB3, ATIC, CLSTN1, EP300, RUNX1, PSMD11, ACOT9, ANKMY1, IMMT,
PHKA1, DCAF5, FOXK2, FTO, DSTN, NR5A2, RNF43, CLU, RPN1, NOP56, PDE1C, KDM4C, ASTN2, TGFB1, NBEA, SERPINA2, PLCB1, PTEN, MAP4K4, SSH2, TBX3, THADA, POMT2, NPEPPS, MKI67,
NACC2, AP4E1, DDOST, MAP7, RTTN, ATP2B4, AK3, KRT7, ASCC3, PTMA, CENPP, TCF7L2, GLE1, ITGAV, PPP1CC, SNRPA, ATP7A, OPA3, COA1, NUCB2, TNFAIP8, SKAP2, ADAM9, TTC6, MAPKAP1,
ATAD5, WDR4, TRIP12, RERE, FNDC3B, PRPF6, LCORL, PRSS23, SEC23IP, JOSD2, SRBD1, KLF12, SASH1, RAB33B, CLSPN, HSD17B12, DYRK1A, PPP6R2, BLTP1, TBC1D19, PTPN14, JAK1, CCNT1, NPTN, EGFL7,
MPP2, ITGB3BP, CCDC80, ST3GAL5, KRT8, NHS, CDKAL1, DNM1L, ITGB1, EMSY, FBH1, TPRG1, PAWR, SLC2A1, TKT, DPP8, VMP1, NEBL, DPYSL2, CHN1, CAP1, AP2A2, PDE8B, SPC25, EPB41L4A,
AMOTL1, RPL36, INPP4B, PRRC2B, LEPROTL1, SEMA3A, EXOC6B, TGFBR3, RPS21, GKAP1, LMO7, RABL6, KANSL1, ZNF251, PIAS1, AKR1C1, ARGLU1, XRRA1, TBC1D16, ITGA3, SMG1, DENND5B, MAP2K5, SLC35F3, AGAP1,
MIB1, UBAC2, MUSK, CAVIN1, TMEM164, MYCBP2, NF1, ZFC3H1, DKK1, LAMA5, NAA50, DCAKD, HNF1A, PERP, CHD6, CCND1, UGGT1, POLK, FTSJ3, MAP1B, CD81, PHLDB2, PCM1, SUMF2, NOL9,
ZMYND8, CYB5B, PRELID2, RDX, PRAG1, GNAI1, NUP153, SLIT3, CCDC88A, SECISBP2L, SNX4, ZFAND3, MARCHF7, SPEF2, SLC44A1, ZBTB20, GLI2, NRG2, STT3B, EPRS1, RRM1, TOPBP1, MRPS35, YWHAB, SLC12A2,
BAZ2A, CNIH4, TMEM245, PPIB, CLIP1, TRERF1, SLC7A11, GRINA, PIH1D1, MORC4, PTK2B, SNRNP70, HMGCR, AFG2A, CYP24A1, NCOR2, HECTD1, CANX, TRPM7, SETX, PTPRM, RABGAP1, ATP2B1, DMXL2, TNIK,
STIP1, TMEM135, GPX2, SERTAD2, ZDHHC5, PHF14, KCTD13, SMAD3, PLEKHH2, PPM1A, AGR2, GAPVD1, GOLGA4, METAP2, NAT8, FRK, PTPDC1, COX6A1, ROCK2, LMNB2, CRIM1, MDM2, PDE3A, UBE2N, KDM5C,
ZNF106, VPS13A, PDCD7, IRF2BP2, ZC3H18, IPO7, CLASP2, CAMK2D, PPP1R9B, EXOSC5, HADHA, RNF213, CLDN2, BABAM2, GTF2E2, STXBP4, SRPK1, YY1AP1, MYO5A, LEMD3, IGSF1, CCAR1, SF3B2, PIR, SORT1,
GALNT10, RPLP1, CALR, GRIN2B, PCGF6, MICU1, DCBLD2, ANAPC11, MTUS1, KIAA1549, TRIM9, RPS24, MRTFA, RPS3, GCLM, RNGTT, KLHL5, FADS2, RHOQ, CTCF, EXOC5, ASXL2, ZNF846, PTBP3

Down-regulated or lower (499):
MUC5B, SUPT5H, EIF2S3, NEMF, LRMDA, PSD3, ETNK1, RPL14, JMJD1C, VPS13B, ANP32B, PDIA3, TNRC6B, GAPDH, DDX56, CTNNA1, SLC25A2, CCND3, ELMO1, CNTN1, DDX52, PITPNA, DLGAP3, IARS1, PDE7A,
RIN2, YWHAG, CPSF7, CYFIP1, TOM1L2, STOX2, CUX1, ALG8, CAMK2N1, WDR43, GEN1, GCNT2, RASAL2, CDC42SE2, EGFR, CCNI, DNAJC1, QTMAN, PTGR1, PHF21A, ADCY9, ZC3HAV1, KPNA1, FBXL17, ESYT2,
RPL30, GATAD2A, TNKS2, HSP90AB1, ADAM17, GCN1, LLGL2, ATRX, ERO1A, SEPTIN6, NDUFAF6, LGR4, ETF1, PROCR, PATJ, ENOSF1, RAB10, UNK, RPS6, RBM39, CDR2, ERBIN, D2HGDH, DCAF6, SLC6A6,
CORO2A, ATP1B3, SQSTM1, EVI5, NLK, GPATCH8, VPS13C, ABI2, SLC6A4, PHC3, CYSTM1, PTCD3, PLEC, ZKSCAN1, FTL, RAPH1, MYO18A, TNPO2, FHIT, CDK12, PMEPA1, RNF19A, PCYOX1, LRIF1, SLC39A14,
LTAP1, XIAP, SREBF1, HECW1, RHOF, UGGT2, ARHGEF2, ANKFY1, PCDH9, OPHN1, WWOX, ABTB2, PAFAH1B1, USP36, TBC1D22A, ASAP1, UTP6, MIPOL1, MBTD1, NUP160, EZR, PTPRJ, KRT19, CCDC91, LARP1,
TTC28, ARL15, MORF4L1, UBE3C, AGO3, GABPB2, ARF4, MED13, NTN4, OGA, NPC1, RPL4, PTPRG, TMBIM6, R3HDM1, KMT5B, TRPC4AP, OSBPL3, RACK1, USP8, YWHAQ, SLC45A4, GIGYF2, LGALS3BP, HDLBP,
BMPR1B, UBR5, CTIF, TM4SF4, KRTAP11-1, MDN1, TRA2B, ATP5MC2, SMOX, VPS35L, CTSD, PPA2, LARS1, ERC1, ATM, APP, DDI2, PHF20, VTI1A, SLC22A3, PHGDH, RHOA, ATXN3, MSH3, LRCH3,
RCOR1, DNAJB6, TRA2A, PICALM, TGFBR2, RBBP8, CLIP2, CA12, PLCH1, TPR, GSR, PRKAG2, PSMD14, CDK13, WDFY3, PTP4A2, RPS5, ATOSA, ERRFI1, MED13L, CDKL5, MGST3, CP, USP3, CHORDC1,
MAP4K3, SLC30A5, GPCPD1, AVL9, NEDD4, NSMCE4A, COMT, ELL2, PGK1, GSK3B, FARP2, TMEM87A, PILRA, WDR44, FTH1, LDLRAD3, SCAF11, GCLC, TRAPPC9, RAB3GAP2, FZR1, GNB1, ELOF1, ELF2, SLC4A7,
B4GALT1, SAMD4B, CRLF3, ARIH1, OSGIN2, HSPA9, PCED1B, STAT3, PLEKHA5, CERS6, RHPN2, DSCAML1, CMC1, CACNA1D, COQ10B, SOS1, SENP6, RAP1B, PARD3B, AKAP13, CALD1, NFE2L2, MPHOSPH9, KLHL23, XXYLT1,
TBC1D8, TACC2, POTEF, SREBF2, DUSP16, ASH1L, ELF3, NUP210, CHD9, DENND1B, NUCB1, RBM6, MYO10, HMBOX1, TRIO, NAA25, ITSN2, ENO1, LPGAT1, ALDH3A1, PRKAR1B, RPS23, WDFY2, LAMC1, CNTNAP3B,
TP53, ARHGAP26, CEBPZOS, EPS8L2, NT5C2, SLC38A2, SLTM, COPA, RSRC1, NSD3, TUBA1B, KIF1B, DNAJC10, LTBR, WDR33, TAF15, MYO1D, NSD1, LMBR1, HIBADH, USP34, TJP1, EPS15, TBC1D5, ADNP,
PKN2, RPL19, RAB6A, TALDO1, THSD7A, CPLX2, WDR59, RASSF3, PI4KA, TRIM37, ANAPC16, REV3L, SFXN5, TFPI, FAM107B, TCF12, GRAMD1B, ZNRF3, NINL, ZNF609, RRAS2, PKP4, CCT3, ARHGAP5, SVIL,
MKLN1, KTN1, ANTXR1, FGFR1, NPM1, DCP1A, NARS2, ST3GAL2, RBM47, GTF3C2, NFATC2IP, HADHB, YWHAZ, MUC5AC, BAIAP2L1, VIRMA, PARPBP, PTMS, PHLPP1, PECR, SLC2A3, HACD3, ANKRD44, GABRB3, LOC112694756,
RPS6KC1, PPP6R3, TM4SF20, MAP3K2, IQGAP1, ANKRD11, SPPL2A, LDLR, TRIM28, CEACAM6, DGKD, VPS53, UGDH, PDS5B, TMEM120B, KCTD20, DOCK5, PTPN4, IDE, EIF3K, NDRG3, METTL16, SCN8A, SKIL, TMEM156,
SYAP1, TMSB4X, CAPNS1, RPL18, CPSF2, ANKS1A, SRC, ABCC4, UBE2K, GNPDA1, YY1, KYNU, KMT2C, ADGRL2, TMCC1, RPS12, GMDS, NUFIP2, PRKDC, PTPN9, ABCC3, ZNF331, AQR, PTPRK, GLG1,
TM7SF3, KLHDC10, NUDCD3, NRP1, RPS16, PTPRF, DNAJC9, POU2F1, ZMYM2, SIK3, KPNA6, SLC35B4, IP6K2, KIF13A, ARHGAP12, PAN3, MASTL, DDX46, TASOR2, RPS8, EIF4G1, CD46, DIP2B, RPL15, BAZ2B,
SCAF1, RALGPS2, FUT8, C2CD5, NRIP1, PON2, ATE1, PDE7B, NCOA3, SPATS2, MYL6, ARHGAP42, EXT2, NCOA2, NUMB, PPP1R21, CPEB4, SLPI, RUFY1, NCOA6, CALU, EFNA5, BSG, PLD3, HNRNPC,
NALF1, NPRL3, SETD5, TMEM117, FKBP15, MRPL13, NRDC, NOSTRIN, VPS72, PCSK5, ACBD6, TTC3, PDE10A, SLC20A1, FBXO17, HIP1, TNFRSF10B, BIRC6, SRPK2, VAV3, ETV6, WAC, FAF2, S100A4, PCNX2,
ACER3, AAGAB, RBM3, NUCKS1, CEP95, MAP2K4, FOXP1, DNAJC16, RPS11, EXT1, UACA, ATAD2B, MAP3K14, GOLPH3L, MGLL, SHANK2, IFT81, HIF1A, PDLIM1, AVPI1, ITGB5, NEB, MTA3, UBE2B
